Organism: Homo sapiens
Source: Enrichr library LINCS L1000 Chem Pert Consensus Sigs
Set type: genes differentially expressed after treatment with a drug or compound
Resource: https://maayanlab.cloud/sigcom-lincs/#/Download

Up-regulated or higher (246):
CKB, CDO1, DSTN, SIVA1, TFRC, BASP1, FDPS, SETMAR, RAP1A, COL9A3, MT3, MDK, EPHB2, FXYD1, RIPOR2, EPS8, FASN, WFS1, DHCR24, HSPA1A, PLA2G2A, VANGL1, ITIH5, ANGPT1, CAMK2G,
BEX3, NDN, TMT1A, ITGB4, MRPS12, EFEMP1, ANKRD10, VAV3, ADIRF, LMO3, ELOVL4, MARCKSL1, SCD, IMPA2, COTL1, BAG2, NETO2, FABP7, COXFA4, CCND2, FSCN1, AP3S1, AKT1, ASL, STIMATE,
RPA2, DENND1B, RAB38, RASL12, CCL21, TMED5, CLTB, MTAP, PXMP2, CCDC86, TMEM47, CAPZA2, MAPK9, FOS, CAV1, LITAF, EMP3, GPSM2, DHRS2, BAX, TMSB15A, SIKE1, SPTAN1, LPL, SQLE,
TENT5A, MAOA, TGFBI, ANXA1, SLC16A1, SCRG1, COL11A1, CNOT8, STX4, LIPA, FRY, ITM2C, ANXA2, COCH, S100A6, CRYBG1, PRKAR2B, RGCC, PHLDA2, PRKACB, KAT6B, S100A2, DBN1, SLC25A46, CCNE2,
CDC45, ZNF124, LGALS1, IDI1, TGFB1, PLIN2, TSC22D2, GATA2, UFD1, S100P, PLOD2, GPR137B, NSG1, SPTSSA, MICALL1, ADI1, DPYSL3, SPOCK1, TMX1, VASP, HMGCS2, EPHB6, PPBP, TOX3, SLC2A1,
PTGER4, JUNB, HOPX, PLK1, MT1M, MAOB, MAGEA3, HPGDS, TSPAN4, PLPPR1, SFRP1, KRT20, TNIK, PHACTR2, ID3, RARRES2, CYB5A, FADS1, RNF128, NEBL, PYGB, MELK, PPARG, DPYSL2, TIAM1,
GMNN, CTSD, FADS2, LRRC40, SPON2, SPARC, ID1, PPT1, PTK2B, IFITM3, CRLF1, HSPA2, MCAM, RAMP1, GPNMB, SLC39A8, TPSAB1, SLC2A10, LMOD1, FABP5, CR2, HILPDA, FOLR1, S100A10, ID2,
RRM2, E2F2, DEF8, PGAM1, DHRS3, HTRA1, POLR2I, CAST, TRIM2, CALB1, HSD17B6, CAV2, CD59, CHMP6, AOC1, DBI, UST, FXYD5, BAMBI, PPP2R3C, LBP, RADX, PID1, KIF5C, PRKDC,
PSMA7, SLC38A1, TPSB2, MDFIC, CTNNAL1, TIMP1, DKK3, CD58, ECM2, GNAI1, TUBB4B, FABP4, GSE1, TGFBR3, GMPR, EIF5A, GTF2A2, MAN1C1, UBE2L6, NPTX2, IL17RB, CYB5R4, ELOVL5, INSIG1, MBD2,
BMP4, RUNX3, FABP6, ITGAV, CEP70, CCNE1, CEBPD, HPGD, ADH1B, FGFR3, PCP4, CDK2AP1, MAGEA6, CD44, OSR2, RHOBTB3, SLCO4A1, ATG5, TCEAL2, XYLT1, EIF4G1

Down-regulated or lower (240):
ACADVL ACAT1 ACSL5 ADAMTS1 ADGRF5 AKR1B10 ALDH3A1 ALG8 AMPD3 ANKRD1 AP1G2 AQP3 ARHGAP29 ARMCX2 ASNS ATF3 ATP5MC2 ATP6V1D ATP8A1 ATP8B1 BEX1 BHLHE41 BLNK C2CD5 CA12
CALML3 CAPN3 CAPRIN2 CCDC92 CCL2 CCL8 CCN2 CCNB1IP1 CCR5 CCT2 CD2 CDK5RAP3 CEACAM5 CFB CHGB CHPT1 CHST15 CLDN4 COL1A2 COL3A1 COL5A2 CPB1 CREG1 CSAD CSE1L
CTSZ CX3CL1 CXCL1 CXCL11 CXCL13 CXCL14 CXCL6 CXCL9 CXCR4 CYP3A4 CYTIP DDAH1 DDB2 DDIT3 DDX42 DHRS1 DIAPH2 DIP2A DKC1 DKK1 DLD DMTN DNM1L DUSP5 EEIG1
EFNB2 EIF3D EIF4A2 EIF4G3 ENOPH1 EPHX2 ERP29 ESR1 EVI2A F8 FGFR1 FUT8 G0S2 GABRP GATA6 GBP1 GIMAP5 GLUL GNA11 GNA15 GPR183 GSAP GSTZ1 GZMA GZMH
HBEGF HERPUD1 HIBCH HNRNPA1 HOMER2 HOXC6 IKBKE IMPDH2 INSR INTS3 IRF1 IVNS1ABP JCHAIN JPT2 KAZN KCTD14 KHDC4 KLRK1 KRT1 KRT14 KRT18 KRT5 LAMB3 LCP2 LGALS3BP
LRIG1 LTA4H LTB LUC7L3 LUM LY6D MAPKAPK2 MCOLN1 MDM2 MICAL2 MMP1 MPP1 MST1 MTA1 MXRA5 MYO5C MZB1 NAV2 NGLY1 NHERF1 NKX3-1 NNMT NOTCH2NLA NPIPB3 NR3C1
NRN1 NTRK2 NUP107 OAT OGT OLFM4 OXTR P2RX5 PAN2 PCK2 PDE4B PDHA1 PDLIM1 PGGHG PHLDA1 PI3 PILRB PIP PNN PODXL POU2AF1 PPFIBP2 PRR11 PRSS21 PRSS3
PSAT1 PSMD10 QTRT1 RAB21 RALGDS RFX5 RGS1 RGS4 RNF167 RPL10 RPS4Y1 RRP12 RSRP1 S100A14 SELENBP1 SERPINI1 SFN SH3YL1 SHTN1 SIK1 SIRT3 SLC22A1 SLC25A37 SLC25A6 SLC2A3
SLC35E3 SLC37A4 SLC7A7 SLCO1B3 SNAP25 SNAPC1 SOX9 SPATA20 SPG7 SPINK5 SPRY1 SRSF5 ST6GALNAC5 STAP2 STEAP1 SUSD6 TACSTD2 TBC1D9 TCIM TM4SF1 TMC5 TMCC2 TNFAIP2 TNFAIP3 TPD52
TRPS1 UBE2H UBE3B UCP2 WDTC1 XBP1 XK XPOT YBX3 YY1AP1 ZDHHC17 ZNF160 ZNF185 ZNF266 ZNF721

Gene set: NE-100
